Organism: Mus musculus (genes given as human orthologs)
Source: ChEA3 benchmark signatures
Content: genes that go up after a single transcription factor is knocked out, knocked down or overexpressed (GEO study)

Genes (180):
ACP5, ADAM22, ADGRG6, ADGRL2, AFG3L1P, ALDOC, AMER1, ANKRD13C, ARB2A, ARHGAP28, ARHGAP29, ARHGEF28, ARHGEF9, ARRDC4, ATP6V0D2, BCL2L15, BEX4, BICD1, BPNT1, CADPS2, CARF, CC2D2A, CCDC149, CD74, CDC14B,
CDC42BPA, CDKL5, CEP112, CERS4, CHL1, CLCN7, CLNK, COIL, CREBRF, CSGALNACT1, CTNND1, CTSK, DACT1, DNAJC18, DNAJC28, DOCK9, DRC8, DSN1, DUSP4, DYNC2I1, E2F3, EBF1, ECHDC1, ENTPD4, ENTPD7,
EXTL2, FAABTP, FABP3, FAM185A, FKBP14, FSD1L, FZD3, GALC, GATA3, GIMAP5, GPHRB, GPR137B, GPR21, GSTM4, GSTZ1, HINFP, ICA1, IFT81, IL10RA, IL15, ITSN1, KCNIP3, KCNQ5, KCNRG, KDM5D,
KLF12, KLHL10, KLHL4, LIPA, LRRC1, LRRC49, LRRTM2, MAGED1, MAMDC2, MAOA, MCTS2, MEIOB, MICU3, MIR103A2, MIR107, MIR302D, MIR32, MIR99A, MMRN1, MTMR10, NAALADL2, NEXN, NSUN7, ODF2L, OTUD1,
P2RY10, PARD3B, PARP11, PCBD1, PCDHB17P, PCID2, PDPR, PEPD, PHLPP1, PLEKHN1, POGLUT3, PPP1R11, PRDM5, PROCR, PSMA8, PTPN23, RAD51B, RAD52, RDH10, RENBP, RPAP2, RPIA, RPS25, RSPH1, SAMD12,
SCIN, SDC2, SEC24D, SENP8, SETMAR, SLC16A4, SLC17A5, SLC18A2, SLC25A19, SLC27A6, SLC35A1, SLC5A3, SNORA21, SNORA41, SNORA7A, SNORD118, SNORD37, SNORD42B, SNORD53, SOCS2, SOCS6, SPO11, SPP1, STARD3, STARD6,
STX19, SYMPK, SYTL4, TAF1A, TAFAZZIN, TBC1D24, TBC1D7, TBC1D8B, THAP2, TMEM37, TNFSF10, TRIM13, TRIM56, TSLP, TTPAL, USP28, USP40, UTY, VAT1, VPREB1, VPS26C, WDR47, WWC2, WWOX, ZBTB5,
ZC3H12B, ZFP14, ZFP57, ZFYVE16, ZSCAN30

Experiment: SATB1 KO MOUSE GSE44107 CREEDSID GENE 1504 UP
